# Tofacitinib_NCI-H1792

Organism: Homo sapiens
Source: Harmonizome dataset Tahoe Therapeutics Tahoe 100M Perturbation Atlas
Set type: drug perturbation
Association: gene-drug perturbation associations by differential expression of gene following drug perturbation
Measurement: gene expression by RNA-seq

Tofacitinib perturbation in NCI-H1792 cell line (Tahoe Therapeutics)

Increased expression (100):
- ITPR1 (inositol 1,4,5-trisphosphate receptor type 1)
- HMGA2 (high mobility group AT-hook 2)
- PCBP2 (poly(rC) binding protein 2)
- GRB10 (growth factor receptor bound protein 10)
- CAMK1D (calcium/calmodulin dependent protein kinase ID)
- PSD3 (pleckstrin and Sec7 domain containing 3)
- KCNMA1 (potassium calcium-activated channel subfamily M alpha 1)
- FN1 (fibronectin 1)
- SYT1 (synaptotagmin 1)
- HSP90B1 (heat shock protein 90 beta family member 1)
- CDH13 (cadherin 13)
- SDK1 (sidekick cell adhesion molecule 1)
- P4HB (prolyl 4-hydroxylase subunit beta)
- PHLDA1 (pleckstrin homology like domain family A member 1)
- PDE4D (phosphodiesterase 4D)
- PLOD2 (procollagen-lysine,2-oxoglutarate 5-dioxygenase 2)
- NDRG1 (N-myc downstream regulated 1)
- GBE1 (1,4-alpha-glucan branching enzyme 1)
- RABGEF1 (RAB guanine nucleotide exchange factor 1)
- MAGI2 (membrane associated guanylate kinase, WW and PDZ domain containing 2)
- FAM13A (family with sequence similarity 13 member A)
- SERPINE1 (serpin family E member 1)
- IGFBP3 (insulin like growth factor binding protein 3)
- MAML3 (mastermind like transcriptional coactivator 3)
- AKAP12 (A-kinase anchoring protein 12)
- GPRC5A (G protein-coupled receptor class C group 5 member A)
- PRKCA (protein kinase C alpha)
- FTL (ferritin light chain)
- PTMA (prothymosin alpha)
- PRELID2 (PRELI domain containing 2)
- PABPC1 (poly(A) binding protein cytoplasmic 1)
- PDLIM5 (PDZ and LIM domain 5)
- KTN1 (kinectin 1)
- KDM2A (lysine demethylase 2A)
- ITGA2 (integrin subunit alpha 2)
- STC1 (stanniocalcin 1)
- DLG1 (discs large MAGUK scaffold protein 1)
- ATXN1 (ataxin 1)
- ABTB2 (ankyrin repeat and BTB domain containing 2)
- ASCC3 (activating signal cointegrator 1 complex subunit 3)
- ANTXR2 (ANTXR cell adhesion molecule 2)
- INTS6 (integrator complex subunit 6)
- ZSWIM6 (zinc finger SWIM-type containing 6)
- DDIT3 (DNA damage inducible transcript 3)
- MEF2A (myocyte enhancer factor 2A)
- GREB1L (GREB1 like retinoic acid receptor coactivator)
- FBN1 (fibrillin 1)
- PIAS2 (protein inhibitor of activated STAT 2)
- MT2A (metallothionein 2A)
- ARHGAP32 (Rho GTPase activating protein 32)
- GPC6 (glypican 6)
- APLP2 (amyloid beta precursor like protein 2)
- AKAP13 (A-kinase anchoring protein 13)
- RIOK3 (RIO kinase 3)
- WLS (Wnt ligand secretion mediator)
- PLIN2 (perilipin 2)
- TTC3 (tetratricopeptide repeat domain 3)
- CA12 (carbonic anhydrase 12)
- GAPDH (glyceraldehyde-3-phosphate dehydrogenase)
- DST (dystonin)
- TMSB10 (thymosin beta 10)
- APBB2 (amyloid beta precursor protein binding family B member 2)
- P4HA1 (prolyl 4-hydroxylase subunit alpha 1)
- MACF1 (microtubule actin crosslinking factor 1)
- RBPJ (recombination signal binding protein for immunoglobulin kappa J region)
- ESYT2 (extended synaptotagmin 2)
- ANXA1 (annexin A1)
- UBR5 (ubiquitin protein ligase E3 component n-recognin 5)
- AADAC (arylacetamide deacetylase)
- ZNF292 (zinc finger protein 292)
- MSRB3 (methionine sulfoxide reductase B3)
- EPS8 (EGFR pathway substrate 8, signaling adaptor)
- MARCKS (myristoylated alanine rich protein kinase C substrate)
- BNIP3L (BCL2 interacting protein 3 like)
- MAML2 (mastermind like transcriptional coactivator 2)
- USP34 (ubiquitin specific peptidase 34)
- ZNF638 (zinc finger protein 638)
- NHSL1 (NHS like 1)
- KMT2C (lysine methyltransferase 2C)
- ZCCHC7 (zinc finger CCHC-type containing 7)
- NFATC2 (nuclear factor of activated T cells 2)
- FMNL2 (formin like 2)
- MYADM (myeloid associated differentiation marker)
- ASPH (aspartate beta-hydroxylase)
- PKM (pyruvate kinase M1/2)
- HNRNPA1 (heterogeneous nuclear ribonucleoprotein A1)
- RAI1 (retinoic acid induced 1)
- UBA6 (ubiquitin like modifier activating enzyme 6)
- GOLGA4 (golgin A4)
- RCOR1 (REST corepressor 1)
- TAS2R14 (taste 2 receptor member 14)
- NFAT5 (nuclear factor of activated T cells 5)
- HSP90AB1 (heat shock protein 90 alpha family class B member 1)
- B2M (beta-2-microglobulin)
- VIM (vimentin)
- BCAT1 (branched chain amino acid transaminase 1)
- LIMCH1 (LIM and calponin homology domains 1)
- JARID2 (jumonji and AT-rich interaction domain containing 2)
- LAMC1 (laminin subunit gamma 1)
- CXCL8 (C-X-C motif chemokine ligand 8)

Decreased expression (100):
CD44 OSMR HIF1A ZEB2 FNDC3B CD55 NPC1 RAB27B KYNU GLCCI1 PALM2AKAP2 AOPEP STAT1 ETV6 SIPA1L1 PNPT1 NCOA7 TFPI PTGS2 PTPN12 PID1 ARHGAP5 NAMPT HEG1 ZC3H12C
DDX60L RBM39 CTNND1 NRP1 BMAL2 PAPPA PFKFB3 IFI44L CSGALNACT1 FAM20C RNF24 CAB39 CDK17 PITPNC1 MX2 NR3C1 RPL4 SPRED2 DSCAM COL12A1 KSR1 FRMD4A PLSCR1 RIGI GPCPD1
IL1R1 MYC BACE2 PARP14 NRG1 LUZP1 BASP1 SOD2 MX1 KLF7 MAP3K5 DAAM1 TNNC1 AGFG1 IFI44 TGFBR2 ELL2 PCNX1 GRAMD1B HAS2 CDCP1 MEIS1 SPRED1 AHNAK BRIP1
ARID5B DOCK4 KLF6 VPS54 MAPK8 SERPINB9 SP100 SEMA3A LPAR1 ELF2 SOS2 TRPC4AP PTBP3 CEP95 NECTIN2 ITGB1 RALA SLC7A2 RPS6KA3 RNF149 EIF4H FRMD5 CCDC68 CYTH1 SRPK1
